Organism: Homo sapiens
Source: Harmonizome dataset Tahoe Therapeutics Tahoe 100M Perturbation Atlas
Set type: drug perturbation
Association: gene-drug perturbation associations by differential expression of gene following drug perturbation
Measurement: gene expression by RNA-seq

Increased expression (100):
- HNRNPA2B1 (heterogeneous nuclear ribonucleoprotein A2/B1)
- ZNF608 (zinc finger protein 608)
- RPS6 (ribosomal protein S6)
- DST (dystonin)
- RPS3 (ribosomal protein S3)
- CENPF (centromere protein F)
- RPS8 (ribosomal protein S8)
- RPS12 (ribosomal protein S12)
- JMJD1C (jumonji domain containing 1C)
- STAT1 (signal transducer and activator of transcription 1)
- GBE1 (1,4-alpha-glucan branching enzyme 1)
- NEBL (nebulette)
- ATP11A (ATPase phospholipid transporting 11A)
- COL5A2 (collagen type V alpha 2 chain)
- HSP90AA1 (heat shock protein 90 alpha family class A member 1)
- PDE4D (phosphodiesterase 4D)
- RPS2 (ribosomal protein S2)
- NPM1 (nucleophosmin 1)
- NR2F1 (nuclear receptor subfamily 2 group F member 1)
- HNRNPU (heterogeneous nuclear ribonucleoprotein U)
- HSPA8 (heat shock protein family A (Hsp70) member 8)
- KTN1 (kinectin 1)
- EIF3A (eukaryotic translation initiation factor 3 subunit A)
- ASPH (aspartate beta-hydroxylase)
- UBR5 (ubiquitin protein ligase E3 component n-recognin 5)
- RPS4X (ribosomal protein S4 X-linked)
- RPL37A (ribosomal protein L37a)
- SET (SET nuclear proto-oncogene)
- MKI67 (marker of proliferation Ki-67)
- DSCAM (DS cell adhesion molecule)
- VCL (vinculin)
- HSP90AB1 (heat shock protein 90 alpha family class B member 1)
- SMC1A (structural maintenance of chromosomes 1A)
- GYS1 (glycogen synthase 1)
- VMP1 (vacuole membrane protein 1)
- PTMA (prothymosin alpha)
- ANKRD12 (ankyrin repeat domain 12)
- NFIA (nuclear factor I A)
- ATG10 (autophagy related 10)
- APLP2 (amyloid beta precursor like protein 2)
- HNRNPH1 (heterogeneous nuclear ribonucleoprotein H1)
- PITPNC1 (phosphatidylinositol transfer protein cytoplasmic 1)
- DNAJC5 (DnaJ heat shock protein family (Hsp40) member C5)
- ANKRD36 (ankyrin repeat domain 36)
- PABPN1 (poly(A) binding protein nuclear 1)
- GOLGB1 (golgin B1)
- BNIP3 (BCL2 interacting protein 3)
- PNN (pinin, desmosome associated protein)
- ERC1 (ELKS/RAB6-interacting/CAST family member 1)
- RPL11 (ribosomal protein L11)
- RPS21 (ribosomal protein S21)
- RPL26 (ribosomal protein L26)
- BRD2 (bromodomain containing 2)
- AKAP12 (A-kinase anchoring protein 12)
- RPL13A (ribosomal protein L13a)
- ATRX (ATRX chromatin remodeler)
- PRRC2C (proline rich coiled-coil 2C)
- PCM1 (pericentriolar material 1)
- KIF5B (kinesin family member 5B)
- TAF15 (TATA-box binding protein associated factor 15)
- NGLY1 (N-glycanase 1)
- SMYD3 (SET and MYND domain containing 3)
- RACK1 (receptor for activated C kinase 1)
- RBBP6 (RB binding protein 6, ubiquitin ligase)
- PHF21A (PHD finger protein 21A)
- RERE (arginine-glutamic acid dipeptide repeats)
- NALF1 (NALCN channel auxiliary factor 1)
- USP47 (ubiquitin specific peptidase 47)
- OGA (O-GlcNAcase)
- SYNE2 (spectrin repeat containing nuclear envelope protein 2)
- EEF1G (eukaryotic translation elongation factor 1 gamma)
- KMT2C (lysine methyltransferase 2C)
- ARL6IP1 (ARL6 interacting reticulophagy regulator 1)
- AGAP1 (ArfGAP with GTPase domain, ankyrin repeat and PH domain 1)
- NKTR (natural killer cell triggering receptor)
- RPS17 (ribosomal protein S17)
- SPTBN1 (spectrin beta, non-erythrocytic 1)
- EIF2AK2 (eukaryotic translation initiation factor 2 alpha kinase 2)
- ARID1B (AT-rich interaction domain 1B)
- TRIP12 (thyroid hormone receptor interactor 12)
- RPL34 (ribosomal protein L34)
- BPTF (bromodomain PHD finger transcription factor)
- SMARCA5 (SNF2 related chromatin remodeling ATPase 5)
- FBXL7 (F-box and leucine rich repeat protein 7)
- ZC3H12B (zinc finger CCCH-type containing 12B)
- CTNND1 (catenin delta 1)
- HNRNPA1 (heterogeneous nuclear ribonucleoprotein A1)
- HMGB2 (high mobility group box 2)
- RPL23 (ribosomal protein L23)
- BABAM2 (BRISC and BRCA1 A complex member 2)
- CCDC88A (coiled-coil and HOOK domain protein 88A)
- UACA (uveal autoantigen with coiled-coil domains and ankyrin repeats)
- DYNC1H1 (dynein cytoplasmic 1 heavy chain 1)
- HNRNPM (heterogeneous nuclear ribonucleoprotein M)
- GOLGA4 (golgin A4)
- PCBP2 (poly(rC) binding protein 2)
- RSRC2 (arginine and serine rich coiled-coil 2)
- SRRM1 (serine and arginine repetitive matrix 1)
- CEP250 (centrosomal protein 250)
- BAZ2B (bromodomain adjacent to zinc finger domain 2B)

Decreased expression (100):
- NPAS3 (neuronal PAS domain protein 3)
- SLIT2 (slit guidance ligand 2)
- CTNNA3 (catenin alpha 3)
- RAD51B (RAD51 paralog B)
- CTNNA2 (catenin alpha 2)
- CADM2 (cell adhesion molecule 2)
- HMGA1 (high mobility group AT-hook 1)
- PABPC1 (poly(A) binding protein cytoplasmic 1)
- ACACA (acetyl-CoA carboxylase alpha)
- LRPPRC (leucine rich pentatricopeptide repeat containing)
- SHROOM3 (shroom family member 3)
- APBB2 (amyloid beta precursor protein binding family B member 2)
- ERO1A (endoplasmic reticulum oxidoreductase 1 alpha)
- GAPDH (glyceraldehyde-3-phosphate dehydrogenase)
- VDAC1 (voltage dependent anion channel 1)
- NUP58 (nucleoporin 58)
- WDR45B (WD repeat domain 45B)
- TMEM123 (transmembrane protein 123)
- RBPJ (recombination signal binding protein for immunoglobulin kappa J region)
- GAB2 (GRB2 associated binding protein 2)
- RAP1B (RAP1B, member of RAS oncogene family)
- MCTP1 (multiple C2 and transmembrane domain containing 1)
- HSP90B1 (heat shock protein 90 beta family member 1)
- LIMS1 (LIM zinc finger domain containing 1)
- TUBB (tubulin beta class I)
- SEMA3D (semaphorin 3D)
- CELF2 (CUGBP Elav-like family member 2)
- EEF2 (eukaryotic translation elongation factor 2)
- LMAN1 (lectin, mannose binding 1)
- FOXO3 (forkhead box O3)
- PRKDC (protein kinase, DNA-activated, catalytic subunit)
- RLF (RLF zinc finger)
- ALDH7A1 (aldehyde dehydrogenase 7 family member A1)
- ADGRG6 (adhesion G protein-coupled receptor G6)
- NPR2 (natriuretic peptide receptor 2)
- NAA15 (N-alpha-acetyltransferase 15, NatA auxiliary subunit)
- PTPRG (protein tyrosine phosphatase receptor type G)
- NR5A2 (nuclear receptor subfamily 5 group A member 2)
- NF1 (neurofibromin 1)
- NT5C2 (5'-nucleotidase, cytosolic II)
- TAF1D (TATA-box binding protein associated factor, RNA polymerase I subunit D)
- HMGB1 (high mobility group box 1)
- UBE2V1 (ubiquitin conjugating enzyme E2 V1)
- ARHGAP32 (Rho GTPase activating protein 32)
- BSG (basigin (Ok blood group))
- CDC73 (cell division cycle 73)
- PIK3C2A (phosphatidylinositol-4-phosphate 3-kinase catalytic subunit type 2 alpha)
- EIF4A1 (eukaryotic translation initiation factor 4A1)
- BRWD1 (bromodomain and WD repeat domain containing 1)
- TENM3 (teneurin transmembrane protein 3)
- GNB1 (G protein subunit beta 1)
- KDM3A (lysine demethylase 3A)
- EIF2S3 (eukaryotic translation initiation factor 2 subunit gamma)
- GART (phosphoribosylglycinamide formyltransferase, phosphoribosylglycinamide synthetase, phosphoribosylaminoimidazole synthetase)
- KPNB1 (karyopherin subunit beta 1)
- BACH2 (BACH transcriptional regulator 2)
- TRIO (trio Rho guanine nucleotide exchange factor)
- RPS24 (ribosomal protein S24)
- EMP1 (epithelial membrane protein 1)
- USP3 (ubiquitin specific peptidase 3)
- UBE2E2 (ubiquitin conjugating enzyme E2 E2)
- SALL4 (spalt like transcription factor 4)
- EFNA5 (ephrin A5)
- NRF1 (nuclear respiratory factor 1)
- R3HDM1 (R3H domain containing 1)
- CDH18 (cadherin 18)
- PNPT1 (polyribonucleotide nucleotidyltransferase 1)
- SERBP1 (SERPINE1 mRNA binding protein 1)
- E2F3 (E2F transcription factor 3)
- SREBF2 (sterol regulatory element binding transcription factor 2)
- PDPK1 (3-phosphoinositide dependent protein kinase 1)
- CMSS1 (cms1 ribosomal small subunit homolog)
- FBL (fibrillarin rRNA 2'-O-methyltransferase)
- CARMIL1 (capping protein regulator and myosin 1 linker 1)
- ABI2 (abl interactor 2)
- PARD3 (par-3 family cell polarity regulator)
- HSPA5 (heat shock protein family A (Hsp70) member 5)
- RPL27A (ribosomal protein L27a)
- ACTG1 (actin gamma 1)
- NR4A3 (nuclear receptor subfamily 4 group A member 3)
- SSBP2 (single stranded DNA binding protein 2)
- BLTP2 (bridge-like lipid transfer protein family member 2)
- ATRN (attractin)
- EIF1AX (eukaryotic translation initiation factor 1A X-linked)
- CRK (CRK proto-oncogene, adaptor protein)
- RPLP1 (ribosomal protein lateral stalk subunit P1)
- CAMKMT (calmodulin-lysine N-methyltransferase)
- BICD1 (BICD cargo adaptor 1)
- DNAJC1 (DnaJ heat shock protein family (Hsp40) member C1)
- RPS20 (ribosomal protein S20)
- VMA21 (vacuolar ATPase assembly factor VMA21)
- MAP1LC3B (microtubule associated protein 1 light chain 3 beta)
- SLF1 (SMC5/6 complex localization factor 1)
- TMEM117 (transmembrane protein 117)
- ZNF217 (zinc finger protein 217)
- PDIA3 (protein disulfide isomerase family A member 3)
- ARF1 (ARF GTPase 1)
- NAMPT (nicotinamide phosphoribosyltransferase)
- PPP1CC (protein phosphatase 1 catalytic subunit gamma)
- XPO1 (exportin 1)

Gene set: Goserelin (acetate)_C-33 A
Goserelin (acetate) perturbation in C-33 A cell line (Tahoe Therapeutics)
